Irf1 OE mouse GSE6505 sample 2076
Mus musculus, Enrichr library Gene Perturbations from GEO

Study: GSE6505
Set type: genes differentially expressed after knockdown, knockout, mutation or overexpression of the named gene
Resource: http://www.ncbi.nlm.nih.gov/geo/

Up-regulated or higher (311):
Slc2a1, Ssrp1, Snrpb, Col6a3, AU020206, Ints5, Hsp90ab1, Eef1a1, Rac1, Mcm5, Rpl10a, Uqcrc2, Cct4, Ndufb8, Lrrc59, Trim28, Ube2v1, Micos10, Eif3l, Mrps14, Uqcrc1, Top2a, Sft2d1, Aco2, Hspd1,
Srsf2, Rhox5, Rpl34, Gtse1, Rrs1, Nop10, Eef2, Tmem97, Rnps1, Sod1, Rps10, Atf4, Cdk2ap1, Cdt1, Bin1, Siva1, H2ac6, Psmb3, Pdcd5, Pkm, Dscaml1, Pcbp1, Gsk3a, Eif2s3x, Ndufv1,
Rps18-ps6, Anp32b, Ptma, Snu13, Rangap1, Plp2, Hadh, Gspt1, Rpl8, Lmna, Lrpprc, Hint1, Rad23b, Atp5f1a, Slc7a5, Cct7, Cog6, Cyc1, Cct3, Hdgf, Dcun1d5, Hmgn1, Ndufb5, Tuba1c, Eno1b,
Arhgdia, Ap1s1, Nup62, Ndufab1, Rpl27a-ps4, Rpl19, Ppp1r14b, Ppm1g, Rpl7a, Ppa1, Phb2, Psmb10, Psat1, Ndufa9, Hsd17b10, Gps1, Rpl27a, Birc5, Gars1, Ptpa, Tmpo, Srm, Fbl, Cdc37, Hsp90aa1,
Polr2f, Ruvbl2, Ptms, Scarb1, Gstp1, Nucleolin, Map2k3, Pmf1, Ift88, Cox7a2, Tcof1, Snrpg, Psma2, Sumo1, Timm8a1, Rpl18, Mrpl12, Gnas, Eif4a3, Mbd3, Hmga2, Parl, Rack1, Psmc6, Timm17a,
Impdh2, Ndufa5, Kmt5a, Psma4, Bag2, Erdr1x, Eif3d, Gm10221, Tubb6, Ephx1, Eif6, Ifrd2, Rpl22l1, Suclg1, Csnk1g2, Asns, Marveld1, Rpa1, Mdh2, Adsl, Cdc20, Rpl36, Polr2m, Park7, Lsm7,
Utp4, Pgam1, Mars1, Snrpe, Rps6ka4, Nop2, Abce1, Kpnb1, Akt1, Atp5mj, Psma6, Prpf8, Bmi1, Slc6a9, Slc25a39, Srsf9, Rpl23a, Anln, Prdx3, Ywhaz, Ubap2, Nutf2, Tubg1, Atp5po, Srrt,
Pgls, Lsm4, Imp3, Rap1gds1, Ethe1, Eif3g, Ubtf, Alyref, Tk1, Cct5, Pura, Cdca7, Tpi1, Hspa8, U2af2, Rps26, Nhp2, Gm12693, Nfic, Pgk1, Uck2, Mrpl18, Tomm40, Dync1h1, Npm1,
Elavl1, Ccnb2, Pcna, Fam162a, Rps3, Fasn, Rpl3, Pdha1, Ldha, Pold2, Eif2s1, Mcm7, Prdx1, Anapc5, Iars1, Taf10, Ewsr1, Bax, Tomm5, Psma3, Mcm3, Cpsf3, Rsl1d1, Cfl1, Trim27,
Psma7, Eif3c, Hat1, Vars1, Cdk1, Elob, Selenoh, Rabggtb, Mrfap1, Puf60, Aldoa, Pabpc4, Ran, Rpl5, Kif22, Polr2g, Mcm4, Bzw2, Cs, Fkbp1a, Banf1, G3bp1, Atp1b3, Tradd, Uqcr10,
Psmd3, Plk3, Rps3a1, Cox7c, Larp1, Coro1c, Ly6e, GM19286, Snrpd2, Gart, Acsl5, Gsr, Kcnn4, Uqcrq, Timm13, Dnaaf10, Ranbp1, Ahcy, Rps27a, Timm23, Sfxn1, Jmjd6, Carm1, Glrx3, Nop56,
Ybx1, Fkbp4, Cisd1, Sf3a2, Sdhd, Ppia, Eif1, H2az1, Nomo1, Azin1, Eif3b, Hspe1, Tkt, Cks2, Uqcr11, Txn1, Rpl13a, Ndufb2, Mogs, Rfc2, Uba2, Cdk4, Gapdh, Rpl37a, Zfp706,
Hprt1, Ces2g, Lbr, Rpsa-ps10, Atp5f1c, Gfer, Stoml2, Rpl39l, Rps27rt, Tspo, Mrps34

Down-regulated or lower (289):
Pcdhga10, Cacnb3, Litaf, Sun2, Glipr2, Itm2c, Kdelr1, Lpar1, Wls, Npc1, Snapin, Nedd4, Lgals3, Cxcl5, Sgk1, S100a6, Ptpn1, Selenot, Atp6v0b, Sh3bgrl, Cttn, Matn2, Idh1, Fstl1, Dynll1,
Arhgdib, Cnn3, Ndufa7, Akirin2, Cyp1b1, Cd63, Amotl2, Timp3, Bgn, Rps16-ps2, Lrp1, Cst3, C3, Il1rl1, Pdgfra, Gsto1, Ctps2, Copb2, Adm, Cebpb, Basp1, Rbp1, Gba1, Cltc, Npdc1,
Grina, H1f0, AU040320, Tgif1, Ahnak, Col3a1, Hsp90b1, Ccl7, Rin2, Clk1, Laptm4b, 2210419D22Rik, Itgb1, H3f3b, Rabac1, Mbtps1, Phldb2, Ctsl, Tuba1a, Grn, Add1, Ctnnb1, Atp6v0e, Gm11353, Csf1,
Atg12, Mcrip1, Atp6v1g1, Cpt1a, Actg1, Rps28, Igf1r, Nnt, Ccl9, Washc2, Fdps, Lamp2, Nab2, Thbs1, Mmp14, Aamp, Ptov1, Slpi, Col1a2, Tpm4, Naxe, F2r, Ptx3, Ghr, Akr1a1,
Atp5f1e, Psmd1, Thbs2, Atp6v0d1, Sptbn1, Slc35b1, Ap3s1, Gm4354, Fth1, Anxa5, Gabarapl1, Rnasek, Lgals1, Col1a1, Pdpn, Ctsb, Errfi1, Myl12b, Kctd10, Plk2, Pttg1ip, Ly6a, Laptm4a, Yipf1, App,
Plpp3, Cpe, Ctsa, Anxa2, Ubc, Sar1a, Fgfr1, Gaa, Zfand5, Znrd2, Vmp1, Dlk1, Snx4, Ctsd, Scd2, Lox, Glmp, Gabarap, Col6a1, Ccl2, S100a11, Capns1, Rsrp1, Cited2, Tmem165,
H2af-ps2, Cp, Marcksl1, Mxd4, Maged1, Gsn, Cd164, Rpl10, Gas1, St3gal1, Rasa3, Snai2, Ptprs, Mpp1, Fzd2, Sec31a, Cyb5r3, Cebpd, Itgb5, B2m, Npc2, Ccng2, Ubb, Aebp1, Scd1,
Pcolce, Mylk, Btg1, Ctnnd1, Sox4, Tnc, Lamp1, Emb, Nucb1, Sem1, Stmp1, Rpl21, Hnrnph1, Id3, Hk1, Zfp36l1, Calu, Lbp, Tmsb10, Aimp1, Ugdh, Myo10, Ly6c1, Jund, Prnp,
Vcl, Bdnf, Psap, Ogn, Tpm1, Trp53inp2, Myadm, Il6st, Prdx4, Hcfc1r1, Clptm1, H1f2, Pisd, Prkacb, Stat3, Myh9, Maged2, Gas6, Rps24, Agt, Col4a1, Ctdsp2, Prmt1, Dcn, Ftl1-ps2,
Fhl2, Coro1b, Osmr, Itm2b, Rpl41, Ltbp2, F3, Dstn, GM20341, Prkar1a, Col4a2, Rps19, Llgl1, Hif1a, Slc12a2, Rps6, Col5a2, Vegfd, Ppp3ca, Sod3, Mt1, Eid1, Vcan, Fgf7, Col6a2,
Tmem160, Sqle, Apbb1ip, Lima1, Igf2bp2, Anxa6, Lxn, Degs1, Col8a1, Plpp1, Flot1, Rps2, Dap, Sparc, Lpp, Saraf, Sec61b, Cstb, Gdi1, Rtn4, Tpt1, Cdkn2c, H3c14, Morf4l2, Fbln2,
Acta2, Ddah2, Myl12a, Unc50, Ugt1a10, Tmem176a, Map1lc3b, Spp1, Ifitm3, S100a4, H2-K2, Dlg1, Ap3d1, Mgp
